# LJP008 MCF7 24H-mocetinostat-0.37

Organism: Homo sapiens
Source: Enrichr library LINCS L1000 Chem Pert
Set type: genes differentially expressed after treatment with a drug or compound
Resource: https://clue.io/

Up-regulated or higher (44):
AGR2 AHNAK2 ALDOC CD55 CDKN1A CHI3L1 CLEC2B CP CTTN DDR1 DHRS7 DRAM1 EPHX1 F13A1 F2RL1 FABP7 FN1 FOS FOXJ3 FUT8 GDF15 GLRX HBD HMOX1 HSPB8
IER3 IGF2BP3 IGFBP5 ISG15 KYNU LAMP2 LGALS1 LGALS3BP MLLT11 PNMA2 PRSS8 S100P SCGB2A1 SCGB2A2 SERPINB2 SQSTM1 STOM TFPI VSIG4

Down-regulated or lower (19):
- MBOAT7 (membrane bound acylglycerophosphatidylinositol O-acyltransferase MBOAT7)
- CHN2 (chimerin 2)
- CHST1 (carbohydrate sulfotransferase 1)
- KCTD12 (potassium channel tetramerization domain containing 12)
- RNH1 (ribonuclease/angiogenin inhibitor 1)
- PLEKHJ1 (pleckstrin homology domain containing J1)
- ALDH5A1 (aldehyde dehydrogenase 5 family member A1)
- LPL (lipoprotein lipase)
- MMP12 (matrix metallopeptidase 12)
- ICAM3 (intercellular adhesion molecule 3)
- GREM1 (gremlin 1, DAN family BMP antagonist)
- S100A8 (S100 calcium binding protein A8)
- MARCKS (myristoylated alanine rich protein kinase C substrate)
- PXMP2 (peroxisomal membrane protein 2)
- ADIRF (adipogenesis regulatory factor)
- CXCL13 (C-X-C motif chemokine ligand 13)
- MECOM (MDS1 and EVI1 complex locus)
- ZNF395 (zinc finger protein 395)
- IGFBP7 (insulin like growth factor binding protein 7)
